Organism: Homo sapiens
Source: Enrichr library Proteomics Drug Atlas 2023
Set type: proteins whose abundance changes after treatment with a compound
Resource: https://www.nature.com/articles/s41587-022-01539-0

Up-regulated or higher (146):
AAMDC, ABCA13, ABITRAM, ACTN4, AGTPBP1, ALG8, ALS2CL, ANKRD13A, ARHGAP22, ARHGEF40, ARL4C, ARL6IP6, AZGP1, BRWD3, CACNB3, CALD1, CALU, CASZ1, CCAR2, CCDC170, CCDC73, CCNE2, CERK, CHAC1, CHCHD4,
COL11A1, COL1A1, COL7A1, CTDSP1, CXXC5, CYB561, CYBC1, DCAF10, DDX60L, DIP2C, DNAH6, DUOX1, E2F2, E4F1, ELOVL6, EMP3, ERBB4, FAM135A, FANCC, FAT3, FBF1, FGFR1OP2, FLII, FLNB, FOXJ2,
GALNT14, GAREM1, GLI2, GUK1, HAUS1, HDAC5, HECA, HES1, HOXA7, HOXA9, IQCJ-SCHIP1, IRF5, KDM6B, KLF2, LAMA1, LSM5, LYRM7, MATR3, MAZ, MBD4, MNT, MSANTD4, MSX2, MT1F, MTSS2,
MYO9A, NCAM1, NECTIN2, NFKBIA, NIPA2, NOLC1, ORC3, PAH, PALB2, PAQR7, PGGT1B, PLK4, POLR3K, POP5, PPP1R14B, PRG4, PRKAA2, PSEN2, PUM1, PUM2, R3HDM4, RAB40C, RAB6B, RAP1B, RBKS,
RFXANK, RND3, RNF111, RNF169, RNFT2, RXRA, SDCCAG8, SELENOI, SELENOK, SERINC3, SETD6, SHANK3, SLC11A2, SLC27A3, SMIM19, SMIM26, SNX13, SNX25, SNX33, SOX12, SPATA2, SPC24, STX2, TCOF1, TESK1,
TFAP2A, TLE5, TMED4, TSLIG1, TTLL7, TYSND1, VIM, VSIG10, VWDE, WHR1, WNT10B, YBX3, ZBTB6, ZDHHC21, ZDHHC8, ZNF107, ZNF197, ZNF335, ZNF394, ZNF616, ZNF711

Down-regulated or lower (145):
- PPP2R2D (protein phosphatase 2 regulatory subunit Bdelta)
- CCDC85B (coiled-coil domain containing 85B)
- CBX7 (chromobox 7)
- ZC3H8 (zinc finger CCCH-type containing 8)
- SIDT2 (SID1 transmembrane family member 2)
- SMARCC2 (SWI/SNF related BAF chromatin remodeling complex subunit C2)
- ZC3H6 (zinc finger CCCH-type containing 6)
- ZNF587 (zinc finger protein 587)
- ZNF714 (zinc finger protein 714)
- TPM3 (tropomyosin 3)
- BMPR2 (bone morphogenetic protein receptor type 2)
- LYRM4 (LYR motif containing 4)
- ULK1 (unc-51 like autophagy activating kinase 1)
- FKBP1A (FKBP prolyl isomerase 1A)
- TMEM67 (transmembrane protein 67)
- BOK (BCL2 family apoptosis regulator BOK)
- SERF2 (small EDRK-rich factor 2)
- ADCY6 (adenylate cyclase 6)
- BRD8 (bromodomain containing 8)
- IL10RB (interleukin 10 receptor subunit beta)
- FAM117A (family with sequence similarity 117 member A)
- PITPNM2 (phosphatidylinositol transfer protein membrane associated 2)
- GOLGA4 (golgin A4)
- ARNT2 (aryl hydrocarbon receptor nuclear translocator 2)
- RPL26L1 (ribosomal protein L26 like 1)
- LOXL2 (lysyl oxidase like 2)
- DCAF4 (DDB1 and CUL4 associated factor 4)
- PRDX1 (peroxiredoxin 1)
- CYP2U1 (cytochrome P450 family 2 subfamily U member 1)
- IER5L (immediate early response 5 like)
- USP48 (ubiquitin specific peptidase 48)
- TMEM222 (transmembrane protein 222)
- RNF126 (ring finger protein 126)
- IFT43 (intraflagellar transport 43)
- PDRG1 (p53 and DNA damage regulated 1)
- CPTP (ceramide-1-phosphate transfer protein)
- FGB (fibrinogen beta chain)
- ATP8B1 (ATPase phospholipid transporting 8B1)
- AKTIP (AKT interacting protein)
- UBXN8 (UBX domain protein 8)
- TSPAN14 (tetraspanin 14)
- GNB5 (G protein subunit beta 5)
- TIMM22 (translocase of inner mitochondrial membrane 22)
- ANKRD12 (ankyrin repeat domain 12)
- LAPTM4A (lysosomal protein transmembrane 4 alpha)
- ATG14 (autophagy related 14)
- CEP89 (centrosomal protein 89)
- PIM1 (Pim-1 proto-oncogene, serine/threonine kinase)
- ANKRD39 (ankyrin repeat domain 39)
- SEMA3A (semaphorin 3A)
- TOMM5 (translocase of outer mitochondrial membrane 5)
- REXO5 (RNA exonuclease 5)
- ALDH1A1 (aldehyde dehydrogenase 1 family member A1)
- ARPC3 (actin related protein 2/3 complex subunit 3)
- DUSP22 (dual specificity phosphatase 22)
- FSTL1 (follistatin like 1)
- PRKCB (protein kinase C beta)
- KMT2B (lysine methyltransferase 2B)
- UBL5 (ubiquitin like 5)
- MCTP2 (multiple C2 and transmembrane domain containing 2)
- NHP2 (NHP2 ribonucleoprotein)
- EIF1AX (eukaryotic translation initiation factor 1A X-linked)
- ATP6V1E2 (ATPase H+ transporting V1 subunit E2)
- TOR2A (torsin family 2 member A)
- TMEM200A (transmembrane protein 200A)
- TNFRSF10D (TNF receptor superfamily member 10d)
- PIP (prolactin induced protein)
- CHRNA5 (cholinergic receptor nicotinic alpha 5 subunit)
- KRT8 (keratin 8)
- TDG (thymine DNA glycosylase)
- SHC4 (SHC adaptor protein 4)
- UNC93B1 (unc-93B1 regulator of TLR signaling)
- THAP9 (THAP domain containing 9)
- NDOR1 (NADPH dependent diflavin oxidoreductase 1)
- SNAPIN (SNAP associated protein)
- TRIML2 (tripartite motif family like 2)
- HYAL2 (hyaluronidase 2)
- SEC61A1 (SEC61 translocon subunit alpha 1)
- XBP1 (X-box binding protein 1)
- RILPL2 (Rab interacting lysosomal protein like 2)
- HAUS2 (HAUS augmin like complex subunit 2)
- CHCHD1 (coiled-coil-helix-coiled-coil-helix domain containing 1)
- SUMO2 (small ubiquitin like modifier 2)
- USP27X (ubiquitin specific peptidase 27 X-linked)
- TSPAN31 (tetraspanin 31)
- MOCOS (molybdenum cofactor sulfurase)
- PAQR4 (progestin and adipoQ receptor family member 4)
- IDUA (alpha-L-iduronidase)
- HMGN4 (high mobility group nucleosomal binding domain 4)
- HINT1 (histidine triad nucleotide binding protein 1)
- PPFIBP1 (PPFIB scaffold protein 1)
- HSPH1 (heat shock protein family H (Hsp110) member 1)
- TPM1 (tropomyosin 1)
- SH2D3A (SH2 domain containing 3A)
- ANAPC11 (anaphase promoting complex subunit 11)
- KMT2C (lysine methyltransferase 2C)
- CLN8 (CLN8 transmembrane ER and ERGIC protein)
- TPM4 (tropomyosin 4)
- SKIL (SKI like proto-oncogene)
- ENOX2 (ecto-NOX disulfide-thiol exchanger 2)
- YEATS4 (YEATS domain containing 4)
- F13A1 (coagulation factor XIII A chain)
- SPCS3 (signal peptidase complex subunit 3)
- FAM241B (family with sequence similarity 241 member B)
- POLR1D (RNA polymerase I and III subunit D)
- MFSD6 (major facilitator superfamily domain containing 6)
- SMN1 (survival of motor neuron 1, telomeric)
- ZNF692 (zinc finger protein 692)
- C1QBP (complement C1q binding protein)
- COX11 (cytochrome c oxidase copper chaperone COX11)
- AMN1 (antagonist of mitotic exit network 1 homolog)
- NMU (neuromedin U)
- GEM (GTP binding protein overexpressed in skeletal muscle)
- JPT1 (Jupiter microtubule associated homolog 1)
- RHOA (ras homolog family member A)
- MCRIP1 (MAPK regulated corepressor interacting protein 1)
- MOCS2 (molybdenum cofactor synthesis 2)
- SLC25A39 (solute carrier family 25 member 39)
- ACP1 (acid phosphatase 1)
- CD82 (CD82 molecule)
- ZNF805 (zinc finger protein 805)
- MRPL52 (mitochondrial ribosomal protein L52)
- PRR3 (proline rich 3)
- NRM (nurim)
- UBE2B (ubiquitin conjugating enzyme E2 B)
- RYBP (RING1 and YY1 binding protein)
- NFE2L3 (NFE2 like bZIP transcription factor 3)
- MOSPD3 (motile sperm domain containing 3)
- UTP14C (UTP14C small subunit processome component)
- CDK14 (cyclin dependent kinase 14)
- PLEKHG6 (pleckstrin homology and RhoGEF domain containing G6)
- MED29 (mediator complex subunit 29)
- DPY30 (dpy-30 histone methyltransferase complex regulatory subunit)
- COMMD7 (COMM domain containing 7)
- HSBP1 (heat shock factor binding protein 1)
- ABCC9 (ATP binding cassette subfamily C member 9)
- PIP5K1A (phosphatidylinositol-4-phosphate 5-kinase type 1 alpha)
- CBFA2T2 (CBFA2/RUNX1 partner transcriptional co-repressor 2)
- ADIRF (adipogenesis regulatory factor)
- VPS54 (VPS54 subunit of GARP complex)
- GTF2A2 (general transcription factor IIA subunit 2)
- CILP2 (cartilage intermediate layer protein 2)
- MAPK14 (mitogen-activated protein kinase 14)
- RPL10A (ribosomal protein L10a)
- PCBP4 (poly(rC) binding protein 4)

Gene set: CHEMBL1436068
